Set: Tucidinostat_COLO 205
Species: Homo sapiens
Database: Harmonizome dataset Tahoe Therapeutics Tahoe 100M Perturbation Atlas
Description: Tucidinostat perturbation in COLO 205 cell line (Tahoe Therapeutics)
Set type: drug perturbation
Association: gene-drug perturbation associations by differential expression of gene following drug perturbation
Measurement: gene expression by RNA-seq

Increased expression (100):
- RUNX1 (RUNX family transcription factor 1)
- RNF43 (ring finger protein 43)
- MGAT5 (alpha-1,6-mannosylglycoprotein 6-beta-N-acetylglucosaminyltransferase)
- B4GALT5 (beta-1,4-galactosyltransferase 5)
- SMAD3 (SMAD family member 3)
- LMO7 (LIM domain 7)
- SPTBN1 (spectrin beta, non-erythrocytic 1)
- IFNGR1 (interferon gamma receptor 1)
- NRIP1 (nuclear receptor interacting protein 1)
- ATP10B (ATPase phospholipid transporting 10B (putative))
- TBL1XR1 (TBL1X/Y related 1)
- CPEB4 (cytoplasmic polyadenylation element binding protein 4)
- XDH (xanthine dehydrogenase)
- SLC12A2 (solute carrier family 12 member 2)
- FHIP1A (FHF complex subunit HOOK interacting protein 1A)
- YAP1 (Yes1 associated transcriptional regulator)
- AOPEP (aminopeptidase O (putative))
- MAN1A1 (mannosidase alpha class 1A member 1)
- TSC22D2 (TSC22 domain family member 2)
- ZC3H12B (zinc finger CCCH-type containing 12B)
- ETNK1 (ethanolamine kinase 1)
- TC2N (tandem C2 domains, nuclear)
- SPRED2 (sprouty related EVH1 domain containing 2)
- PTEN (phosphatase and tensin homolog)
- EHF (ETS homologous factor)
- DIAPH3 (diaphanous related formin 3)
- PTBP3 (polypyrimidine tract binding protein 3)
- SPRED1 (sprouty related EVH1 domain containing 1)
- DUSP16 (dual specificity phosphatase 16)
- BHLHE40 (basic helix-loop-helix family member e40)
- TOP2A (DNA topoisomerase II alpha)
- ELL2 (elongation factor for RNA polymerase II 2)
- TNFAIP3 (TNF alpha induced protein 3)
- DHFR (dihydrofolate reductase)
- RASSF6 (Ras association domain family member 6)
- MECOM (MDS1 and EVI1 complex locus)
- CXCL8 (C-X-C motif chemokine ligand 8)
- DST (dystonin)
- TCF7L2 (transcription factor 7 like 2)
- PHC3 (polyhomeotic homolog 3)
- GPCPD1 (glycerophosphocholine phosphodiesterase 1)
- TIPARP (TCDD inducible poly(ADP-ribose) polymerase)
- ZNRF3 (zinc and ring finger 3)
- MBOAT2 (membrane bound glycerophospholipid O-acyltransferase 2)
- PRSS22 (serine protease 22)
- RREB1 (ras responsive element binding protein 1)
- SLC2A1 (solute carrier family 2 member 1)
- CENPF (centromere protein F)
- ESYT2 (extended synaptotagmin 2)
- PELI1 (pellino E3 ubiquitin protein ligase 1)
- TMEM39A (transmembrane protein 39A)
- TRIM2 (tripartite motif containing 2)
- PBX3 (PBX homeobox 3)
- RIPK2 (receptor interacting serine/threonine kinase 2)
- LUC7L3 (LUC7 like 3 pre-mRNA splicing factor)
- CD58 (CD58 molecule)
- HIF1A (hypoxia inducible factor 1 subunit alpha)
- SREBF2 (sterol regulatory element binding transcription factor 2)
- ELF3 (E74 like ETS transcription factor 3)
- PPARGC1A (PPARG coactivator 1 alpha)
- CREB3L2 (cAMP responsive element binding protein 3 like 2)
- IRAK2 (interleukin 1 receptor associated kinase 2)
- ZNF638 (zinc finger protein 638)
- TOX3 (TOX high mobility group box family member 3)
- ARHGEF12 (Rho guanine nucleotide exchange factor 12)
- CORO1C (coronin 1C)
- MAP4K4 (mitogen-activated protein kinase kinase kinase kinase 4)
- FOSL2 (FOS like 2, AP-1 transcription factor subunit)
- WWOX (WW domain containing oxidoreductase)
- PTPN1 (protein tyrosine phosphatase non-receptor type 1)
- TNRC6A (trinucleotide repeat containing adaptor 6A)
- AHR (aryl hydrocarbon receptor)
- MKI67 (marker of proliferation Ki-67)
- LGR4 (leucine rich repeat containing G protein-coupled receptor 4)
- BCLAF1 (BCL2 associated transcription factor 1)
- EREG (epiregulin)
- FER (FER tyrosine kinase)
- EXOC6B (exocyst complex component 6B)
- MYO1B (myosin IB)
- NCOR2 (nuclear receptor corepressor 2)
- FLNB (filamin B)
- NFKBIZ (NFKB inhibitor zeta)
- GPRC5A (G protein-coupled receptor class C group 5 member A)
- AFF1 (ALF transcription elongation factor 1)
- NAMPT (nicotinamide phosphoribosyltransferase)
- SRRM2 (serine/arginine repetitive matrix 2)
- RAD23B (RAD23 nucleotide excision repair protein B)
- SLC2A12 (solute carrier family 2 member 12)
- GRAMD2B (GRAM domain containing 2B)
- TMEM45B (transmembrane protein 45B)
- SH3PXD2A (SH3 and PX domains 2A)
- RTN4 (reticulon 4)
- MARCHF7 (membrane associated ring-CH-type finger 7)
- UBE2H (ubiquitin conjugating enzyme E2 H)
- XPO1 (exportin 1)
- PHLDA1 (pleckstrin homology like domain family A member 1)
- YTHDC1 (YTH N6-methyladenosine RNA binding protein C1)
- PALS1 (protein associated with LIN7 1, MAGUK p55 family member)
- ZNF608 (zinc finger protein 608)
- CCDC14 (coiled-coil domain containing 14)

Decreased expression (100):
- TPT1 (tumor protein, translationally-controlled 1)
- EPSTI1 (epithelial stromal interaction 1)
- B2M (beta-2-microglobulin)
- INTS6 (integrator complex subunit 6)
- STAT1 (signal transducer and activator of transcription 1)
- HLA-B (major histocompatibility complex, class I, B)
- GAPDH (glyceraldehyde-3-phosphate dehydrogenase)
- RNF213 (ring finger protein 213)
- PARP14 (poly(ADP-ribose) polymerase family member 14)
- PTMA (prothymosin alpha)
- IFI6 (interferon alpha inducible protein 6)
- ANXA2 (annexin A2)
- LYZ (lysozyme)
- EGR1 (early growth response 1)
- SYNE2 (spectrin repeat containing nuclear envelope protein 2)
- SP100 (SP100 nuclear body protein)
- RIGI (RNA sensor RIG-I)
- N4BP2L2 (NEDD4 binding protein 2 like 2)
- ZMYND8 (zinc finger MYND-type containing 8)
- PERP (p53 apoptosis effector related to PMP22)
- XAF1 (XIAP associated factor 1)
- SQSTM1 (sequestosome 1)
- PLSCR2 (phospholipid scramblase 2)
- GCLC (glutamate-cysteine ligase catalytic subunit)
- RAB7A (RAB7A, member RAS oncogene family)
- NPSR1 (neuropeptide S receptor 1)
- IFIT3 (interferon induced protein with tetratricopeptide repeats 3)
- PKM (pyruvate kinase M1/2)
- VCL (vinculin)
- STS (steroid sulfatase)
- MUC20 (mucin 20, cell surface associated)
- RSAD2 (radical S-adenosyl methionine domain containing 2)
- PHF3 (PHD finger protein 3)
- EZR (ezrin)
- PLSCR1 (phospholipid scramblase 1)
- MX1 (MX dynamin like GTPase 1)
- HCN1 (hyperpolarization activated cyclic nucleotide gated potassium channel 1)
- HSPA5 (heat shock protein family A (Hsp70) member 5)
- MAP7 (microtubule associated protein 7)
- HLA-E (major histocompatibility complex, class I, E)
- EIF2AK2 (eukaryotic translation initiation factor 2 alpha kinase 2)
- AHI1 (Abelson helper integration site 1)
- MX2 (MX dynamin like GTPase 2)
- GOLGB1 (golgin B1)
- TM4SF1 (transmembrane 4 L six family member 1)
- ANKRD10 (ankyrin repeat domain 10)
- PGK1 (phosphoglycerate kinase 1)
- CTNNA1 (catenin alpha 1)
- DDX60 (DExD/H-box helicase 60)
- GMDS (GDP-mannose 4,6-dehydratase)
- FTL (ferritin light chain)
- EIF1 (eukaryotic translation initiation factor 1)
- ZSWIM6 (zinc finger SWIM-type containing 6)
- GFPT1 (glutamine--fructose-6-phosphate transaminase 1)
- TSC22D1 (TSC22 domain family member 1)
- IGFBP3 (insulin like growth factor binding protein 3)
- PABPC1 (poly(A) binding protein cytoplasmic 1)
- PLA2G2A (phospholipase A2 group IIA)
- LCN2 (lipocalin 2)
- LOC112694756 (uncharaterized LOC112694756)
- ERO1A (endoplasmic reticulum oxidoreductase 1 alpha)
- TM4SF19 (transmembrane 4 L six family member 19)
- EPCAM (epithelial cell adhesion molecule)
- HLA-C (major histocompatibility complex, class I, C)
- MCL1 (MCL1 apoptosis regulator, BCL2 family member)
- MAML2 (mastermind like transcriptional coactivator 2)
- RPL35A (ribosomal protein L35a)
- AREG (amphiregulin)
- CANX (calnexin)
- TM9SF2 (transmembrane 9 superfamily member 2)
- NCKAP5 (NCK associated protein 5)
- NT5C3A (5'-nucleotidase, cytosolic IIIA)
- RPL7L1 (ribosomal protein L7 like 1)
- TMSB10 (thymosin beta 10)
- TXNIP (thioredoxin interacting protein)
- ATP1B1 (ATPase Na+/K+ transporting subunit beta 1)
- ACTG1 (actin gamma 1)
- EXT1 (exostosin glycosyltransferase 1)
- NUFIP2 (nuclear FMR1 interacting protein 2)
- TSHZ2 (teashirt zinc finger homeobox 2)
- POU2F2 (POU class 2 homeobox 2)
- CYP3A5 (cytochrome P450 family 3 subfamily A member 5)
- SEC31A (SEC31 homolog A, COPII component)
- STAT3 (signal transducer and activator of transcription 3)
- PMP22 (peripheral myelin protein 22)
- PATJ (PATJ crumbs cell polarity complex component)
- ZKSCAN1 (zinc finger with KRAB and SCAN domains 1)
- PRKCA (protein kinase C alpha)
- UBC (ubiquitin C)
- HSP90AA1 (heat shock protein 90 alpha family class A member 1)
- RPL34 (ribosomal protein L34)
- ARL6IP1 (ARL6 interacting reticulophagy regulator 1)
- LOC102724023 (glutamine amidotransferase class 1 domain containing 3B)
- AGAP1 (ArfGAP with GTPase domain, ankyrin repeat and PH domain 1)
- ZNF292 (zinc finger protein 292)
- RAD51B (RAD51 paralog B)
- IFIH1 (interferon induced with helicase C domain 1)
- ARF1 (ARF GTPase 1)
- CHST11 (carbohydrate sulfotransferase 11)
- DNAJC3 (DnaJ heat shock protein family (Hsp40) member C3)
